Gene set: Osm lysosomal represented absent fig, PMC5868265 (Table3)
Species: Homo sapiens
Database: Enrichr library Table Mining of CRISPR Studies
Study: PMC5868265
Set type: hits from tables of published CRISPR screens

Genes (39):
- ANXA1 (annexin A1)
- ANXA11 (annexin A11)
- ANXA6 (annexin A6)
- ASAH1 (N-acylsphingosine amidohydrolase 1)
- BSG (basigin (Ok blood group))
- BST1 (bone marrow stromal cell antigen 1)
- CCT2 (chaperonin containing TCP1 subunit 2)
- CD82 (CD82 molecule)
- CLDN3 (claudin 3)
- CTNND1 (catenin delta 1)
- EPHX1 (epoxide hydrolase 1)
- FLNA (filamin A)
- FLNB (filamin B)
- FLOT1 (flotillin 1)
- GALC (galactosylceramidase)
- GUSB (glucuronidase beta)
- HEXB (hexosaminidase subunit beta)
- IST1 (IST1 factor associated with ESCRT-III)
- ITGA6 (integrin subunit alpha 6)
- ITGA7 (integrin subunit alpha 7)
- ITGB1 (integrin subunit beta 1)
- JUP (junction plakoglobin)
- KPNB1 (karyopherin subunit beta 1)
- KRT8 (keratin 8)
- LAMP2 (lysosome associated membrane protein 2)
- MAN2B1 (mannosidase alpha class 2B member 1)
- MFGE8 (milk fat globule EGF and factor V/VIII domain containing)
- MGST1 (microsomal glutathione S-transferase 1)
- MITD1 (microtubule interacting and trafficking domain containing 1)
- PPT1 (palmitoyl-protein thioesterase 1)
- PTK7 (protein tyrosine kinase 7 (inactive))
- RAB18 (RAB18, member RAS oncogene family)
- RNF13 (ring finger protein 13)
- SCPEP1 (serine carboxypeptidase 1)
- SFXN1 (sideroflexin 1)
- SLC16A1 (solute carrier family 16 member 1)
- TGM2 (transglutaminase 2)
- TLN1 (talin 1)
- VCL (vinculin)
